IL1R2
Homo sapiens, Harmonizome dataset LINCS L1000 CMAP CRISPR Knockout Consensus Signatures

interleukin 1 receptor, type II. The protein encoded by this gene is a cytokine receptor that belongs to the interleukin 1 receptor family. This protein binds interleukin alpha (IL1A), interleukin beta (IL1B), and interleukin 1 receptor, type I(IL1R1/IL1RA), and acts as a decoy receptor that inhibits the activity of its ligands. Interleukin 4 (IL4) is reported to antagonize the activity of interleukin 1 by inducing the expression and release of this cytokine. This gene and three other genes form a cytokine receptor gene cluster on chromosome 2q12. Alternative splicing results in multiple transcript variants and protein isoforms. Alternative splicing produces both membrane-bound and soluble proteins. A soluble protein is also produced by proteolytic cleavage. [provided by RefSeq, May 2012] (NCBI Entrez Gene Database, 7850)

Link: https://ncbi.nlm.nih.gov/gene/7850
Set type: gene perturbation
Association: gene-gene associations by differential expression of gene A following perturbation of gene B
Measurement: gene expression by L1000 assay

Increased expression (250):
SCGB2A1 CX3CR1 DEFB1 S100A8 LTF CSTA KRT14 RB1 STK10 FABP7 SELL ALOX5AP NVL CD14 KRT6A TPM4 TARBP1 TYROBP ANXA3 GATM RGCC CPVL MS4A4A S100A7 PITX1
KCTD12 APOC2 SERPINA3 KRT5 XPO7 CNPY3 SCGB2A2 CBFB RPS4Y1 MUC16 RUBCNL LAT2 RPP40 TNFRSF10B BPHL DCK ALDH1A3 ACOT9 GALNT14 MS4A6A LAPTM5 MNAT1 FCN1 CALML5 YTHDF1
MPPED2 GPX1 IL1RN ALDH8A1 HCLS1 PLK1 AIF1 DHTKD1 SPARCL1 PODXL CLDN10 SLC25A6 ST3GAL6 POLE2 GDI2 ODAM WFDC2 BAZ1A PTHLH GNAS PTPRE PDZD2 CCNB1IP1 FCER1G GNLY
PLEK PAK1 CDK14 TACSTD2 PJA2 ARID4A BID NIBAN1 GINS1 SLC38A4 SLC5A6 APMAP RNASE6 EMX2 HCK S100A2 FBXO28 PROM1 H1-10 LYN CHST15 ABHD10 TRHDE FCGRT SCGB1D2
S100A9 SERPINF1 AQP9 GYG1 SMCO4 CEBPA JADE3 FCGR2A ALDH5A1 HSPA2 RGS19 RLIG1 SH3YL1 CNIH3 HAUS4 BBOX1 CSRP2 MIA3 TAF10 BCHE MPZL2 FAM3C C1RL AHCY KDM5D
PLIN3 RFC3 EIF1AY MSX1 FAM169A ITGAM EYA2 RASSF2 SH2B3 QDPR COL9A3 GPR37 USP9Y PRPS1 CDH3 NCF2 STK3 RNF130 ZYX SPRR1B PDZK1 MAGEA4 CADM4 LCP2 STEAP1
NKG7 PPBP SPATS2 DNTT MAOB CLNS1A SLC15A2 PRKCQ CNTN1 RNASEH2B PMP2 DIPK1A SOX11 FERMT2 CYP7A1 ANP32A SEPHS1 NSDHL CAMK2N1 LCP1 CD53 SLC2A5 APEX1 FAM234B VPREB1
DNAJB9 LST1 ZNF22 CSF2RA QRSL1 ADA EDN3 GFAP SSR3 RORA SERPINB2 VPS72 IDI1 COG7 ADAM28 GLRX5 SELPLG DEPP1 ATP11A NKX2-2 ST13 TAGLN2 TLR2 PLEKHB1 RIOX2
SMURF2 BMAL2 SCEL PITPNC1 HSD11B1 XRCC6 WASF1 SNX10 LRRC2 UGT2B4 SLC3A1 DIMT1 CFHR4 GCA UGT2A3 SSR4 NHS ZNF204P FGF14 CENPE FPGS RPS9 COBL PRKAR2B IL2RG
LGMN ZBED8 ADSL FCHSD2 DPYS CD93 ANKRD13C-DT IGSF6 RLN1 CCDC102B ADRA2A ALDH9A1 MEIS1 ESM1 RAD54B KRT23 HOMER2 RGS1 PCID2 ANGPT2 NAALAD2 HTN1 UVRAG SNRPB PRF1

Decreased expression (248):
AKR1C3 CASP10 AKR1C1 AKR1C2 CYP1B1 IKBKE TM4SF1 GPX2 PCP4 AKR1B10 HEPH TLCD3A TPSAB1 TUBA4A BTG1 DUOX2 AGR2 TENT5A OLFM4 ID1 SRC CEACAM5 FRZB ELN HSPG2
SOCS1 NTRK2 SIK1 ABHD4 HPGD COL1A2 JAG1 TXNDC9 OSBPL10 DCLK1 SASH1 HSPB8 NEAT1 NTS ETFB EIF5B COL14A1 SNAP25 PHACTR2 CHGB ZDHHC11 ACTC1 DUSP5 YWHAB SPINK1
CHP1 PTPRN2 FABP4 HMGCS2 FGFR1 COMP CDH17 LMNA ROBO1 TFF3 DPYSL3 GPA33 NUPR1 CSGALNACT1 GSN NFATC3 MUC13 SAP30 DACH1 TPBG GCNT3 GAREM1 ITPR3 RHOBTB3 CFB
GOLGA8A MBOAT2 WSB1 FBLN1 RASA4 SH3BGRL GLS ALDH1A1 NDNF CPA3 CDK5RAP3 GPNMB PMP22 DAAM2 CDKN1A CKS2 ABCC5 SLC7A8 KYNU CEACAM6 TSPAN7 SORBS2 MICAL2 PCSK5 SCD5
MYH11 FN1 LMO3 PFDN4 LRP4 AMIGO2 SELENBP1 KRT19 GATA2 C1S OAS1 DYNC1LI2 CEACAM7 CD38 H2BC5 MFAP4 STX4 POU2AF1 SLIT2 PCNA FBLN5 TXN MAOA COL6A3 OLFML2B
TGFBI INPP4B RBPMS MMP14 FEZ1 POSTN KRT20 SEPTIN11 DHCR24 TSPAN8 SLC38A1 AOPEP BGN CTSL PDGFD MXRA8 SMARCC2 MFGE8 DAXX ADCY9 TOB1 CCN2 ITGA8 LRP8 TBX3
NCOA2 NRCAM SULT1A1 CYP4B1 SLC2A6 MMP7 TOB2 TMPRSS2 PDCD6 PIR ISG20 GARS1 NEFM TRANK1 CLDN3 DEFA5 DYNLL1 IER5 HSPA1A MET LGALS4 ST6GALNAC2 TMEM131 ANK2 PLIN2
HNRNPA0 SYT1 ASPH IRS1 ABHD3 SCD IFI35 SSX1 ORM1 CHRDL1 REC8 PRUNE2 IL1R1 ABCC1 TALDO1 DLK1 ZC3H12A ANXA4 MAFG BMP2 FGFR2 SRD5A1 MFAP5 CLDN1 WDTC1
TFF1 CDK5R1 PTGIS XIC BASP1 GRIA2 SOD3 PLPP1 CXCL13 ATP10B S100P ENPP1 PLPP3 ZBTB16 PELO CLIC5 FBN1 ITGBL1 ISG15 EXOC7 S100A4 DOCK9 FBXL12 P2RX5 MS4A1
PALM CD320 ELANE ZNF91 CHKB MEF2C GRK5 MAP1B PID1 GOLIM4 WFDC1 PSMD2 COX6A1 MUC2 SSB BRD2 PDE1A PGLS TUBB6 MALL ELOB STUB1 CYTIP
